Gene list: Pemetrexed_NCI-H661
Species: Homo sapiens
Database: Harmonizome dataset Tahoe Therapeutics Tahoe 100M Perturbation Atlas
Description: Pemetrexed perturbation in NCI-H661 cell line (Tahoe Therapeutics)
Set type: drug perturbation
Association: gene-drug perturbation associations by differential expression of gene following drug perturbation
Measurement: gene expression by RNA-seq

Increased expression (100):
- THBS1 (thrombospondin 1)
- HSP90AB1 (heat shock protein 90 alpha family class B member 1)
- HNRNPA2B1 (heterogeneous nuclear ribonucleoprotein A2/B1)
- TMSB4X (thymosin beta 4 X-linked)
- PABPC1 (poly(A) binding protein cytoplasmic 1)
- HNRNPA1 (heterogeneous nuclear ribonucleoprotein A1)
- HNRNPU (heterogeneous nuclear ribonucleoprotein U)
- NPM1 (nucleophosmin 1)
- KDM3A (lysine demethylase 3A)
- COL3A1 (collagen type III alpha 1 chain)
- YWHAZ (tyrosine 3-monooxygenase/tryptophan 5-monooxygenase activation protein zeta)
- HSPD1 (heat shock protein family D (Hsp60) member 1)
- MYH9 (myosin heavy chain 9)
- CFL2 (cofilin 2)
- TPM3 (tropomyosin 3)
- DDX3X (DEAD-box helicase 3 X-linked)
- SUPT5H (SPT5 homolog, DSIF elongation factor subunit)
- DNAJC5 (DnaJ heat shock protein family (Hsp40) member C5)
- HNRNPA3 (heterogeneous nuclear ribonucleoprotein A3)
- HNRNPD (heterogeneous nuclear ribonucleoprotein D)
- CSDE1 (cold shock domain containing E1)
- YES1 (YES proto-oncogene 1, Src family tyrosine kinase)
- MATR3 (matrin 3)
- EIF4G1 (eukaryotic translation initiation factor 4 gamma 1)
- NCKAP1 (NCK associated protein 1)
- MKI67 (marker of proliferation Ki-67)
- UPP1 (uridine phosphorylase 1)
- APP (amyloid beta precursor protein)
- EIF4G2 (eukaryotic translation initiation factor 4 gamma 2)
- EIF4B (eukaryotic translation initiation factor 4B)
- SET (SET nuclear proto-oncogene)
- SPTBN1 (spectrin beta, non-erythrocytic 1)
- HNRNPK (heterogeneous nuclear ribonucleoprotein K)
- FLNA (filamin A)
- BAZ1A (bromodomain adjacent to zinc finger domain 1A)
- EIF3B (eukaryotic translation initiation factor 3 subunit B)
- ANXA1 (annexin A1)
- H1-4 (H1.4 linker histone, cluster member)
- CXADR (CXADR cell adhesion molecule)
- BCLAF1 (BCL2 associated transcription factor 1)
- SYNCRIP (synaptotagmin binding cytoplasmic RNA interacting protein)
- PRKDC (protein kinase, DNA-activated, catalytic subunit)
- CANX (calnexin)
- VIM (vimentin)
- PDIA4 (protein disulfide isomerase family A member 4)
- CORO1C (coronin 1C)
- HNRNPM (heterogeneous nuclear ribonucleoprotein M)
- SERINC1 (serine incorporator 1)
- NONO (non-POU domain containing octamer binding)
- C1QBP (complement C1q binding protein)
- HNRNPH1 (heterogeneous nuclear ribonucleoprotein H1)
- EMP1 (epithelial membrane protein 1)
- DYNC1H1 (dynein cytoplasmic 1 heavy chain 1)
- PPP1R15A (protein phosphatase 1 regulatory subunit 15A)
- YME1L1 (YME1 like 1 ATPase)
- TRIO (trio Rho guanine nucleotide exchange factor)
- RAD21 (RAD21 cohesin complex component)
- SCRN1 (secernin 1)
- MITF (melanocyte inducing transcription factor)
- MACF1 (microtubule actin crosslinking factor 1)
- DST (dystonin)
- H1-2 (H1.2 linker histone, cluster member)
- XRCC6 (X-ray repair cross complementing 6)
- ENAH (ENAH actin regulator)
- PDIA6 (protein disulfide isomerase family A member 6)
- PNN (pinin, desmosome associated protein)
- PSMD2 (proteasome 26S subunit ubiquitin receptor, non-ATPase 2)
- XRN2 (5'-3' exoribonuclease 2)
- HNRNPL (heterogeneous nuclear ribonucleoprotein L)
- ABI2 (abl interactor 2)
- BZW1 (basic leucine zipper and W2 domains 1)
- LAMC1 (laminin subunit gamma 1)
- ST13 (ST13 Hsp70 interacting protein)
- GASK1B (golgi associated kinase 1B)
- RPS15A (ribosomal protein S15a)
- ADAM9 (ADAM metallopeptidase domain 9)
- CAP1 (cyclase associated actin cytoskeleton regulatory protein 1)
- KDM1A (lysine demethylase 1A)
- GPC4 (glypican 4)
- HSPA8 (heat shock protein family A (Hsp70) member 8)
- OS9 (OS9 endoplasmic reticulum lectin)
- WDR43 (WD repeat domain 43)
- LRRC59 (leucine rich repeat containing 59)
- SACS (sacsin molecular chaperone)
- PAICS (phosphoribosylaminoimidazole carboxylase and phosphoribosylaminoimidazolesuccinocarboxamide synthase)
- SMG7 (SMG7 nonsense mediated mRNA decay factor)
- HEY1 (hes related family bHLH transcription factor with YRPW motif 1)
- WDR33 (WD repeat domain 33)
- DDX3Y (DEAD-box helicase 3 Y-linked)
- HNRNPUL2 (heterogeneous nuclear ribonucleoprotein U like 2)
- CABLES1 (Cdk5 and Abl enzyme substrate 1)
- RAD23B (RAD23 nucleotide excision repair protein B)
- ZNF146 (zinc finger protein 146)
- BAZ1B (bromodomain adjacent to zinc finger domain 1B)
- ANKRD36 (ankyrin repeat domain 36)
- SART1 (spliceosome associated factor 1, recruiter of U4/U6.U5 tri-snRNP)
- SFPQ (splicing factor proline and glutamine rich)
- TCEA1 (transcription elongation factor A1)
- RPL3 (ribosomal protein L3)
- PDK3 (pyruvate dehydrogenase kinase 3)

Decreased expression (100):
GAPDH, CADM2, TMSB10, RPLP1, HSP90B1, ERBB4, PFN1, RPS8, TSC22D2, RBMS3, RPL35A, RPS6, GNAS, CDH10, POTEF, RAD51B, PHIP, PRTG, MARCKS, PRKD1, WSB1, ROBO1, PCLO, IMMP2L, RPS16,
HMGB1, RALGAPA1, EIF1, RPS19, HSPB1, PPDPF, SETD5, FBXO11, CDH6, FTL, STRN3, CTNNA2, ATP5F1B, CNRIP1, MED13L, PARD3B, PDIA3, RPLP0, VPS13B, RPL23, ENO1, RPL12, RPLP2, RPS13, PRR16,
RPL30, SRP54, ZC3HAV1, ZFP36L1, KTN1, UACA, MDK, SIPA1L3, MPG, NTM, RPL34, RACK1, KDM5B, RPL28, NIPBL, USP34, NRG1, NCOA2, POLR2A, KHDRBS1, THOC2, RBM25, DDIT4, P4HA1, AKAP9,
MAP1B, ASH1L, FOXP2, NFKBIA, ATXN2, PGAP1, NOP58, CUX1, RPS14, LOC102724023, ATRX, CRISPLD1, GARS1, PARD3, ITGAV, KMT2E, BMPR1A, RPL37A, TPT1, MEIS2, FAM177A1, FSCN1, TUT4, TTC3, ERC2
